Organism: Homo sapiens
Source: Enrichr library LINCS L1000 Ligand Perturbations
Set type: genes differentially expressed after treatment with a ligand
Resource: https://clue.io/

Up-regulated or higher (160):
ABCC3, ADGRG2, ADH5, ADIPOQ, AKAP1, ALDH3A2, AMIGO2, ANK2, BDH2, C21orf91, CA12, CADM1, CCL20, CCL5, CD24, CD36, CD3D, CD8A, CDC50B, CDH6, CEACAM1, CEMIP, CEMIP2, CFI, CHGB,
CHRNA3, CLEC11A, CLIC4, CLU, CNPY3, COG2, COPA, CORO1A, CSRP2, CST1, CST7, CTSW, CXCL12, DFFB, DHX9, ECM1, EMX2, EPHX1, FABP4, FAP, FEZ2, FGF13, FGFR1, FZD7, G0S2,
GCLC, GNAS, GOLT1B, GPR183, GPX3, GRAMD2B, HMG20B, HOXC6, HS3ST3A1, ID3, ID4, IFI16, IGFBP2, IGFBP5, ILF3, IQGAP1, ITGA4, ITGB1BP1, ITM2A, IVNS1ABP, JAG1, KCNE4, KDM5D, KRT81, LEF1,
LOC100505650, MAGEA12, MAGEA3, MAGEA6, MAPKAPK2, MICU2, MPO, MRPL57, MT1F, NEDD9, NEFL, NID1, NNMT, NPTXR, NPY1R, NR4A3, NRCAM, NREP, NRN1, NRP2, NSDHL, OPN3, PAM, PAPSS2, PCDH7,
PCNA, PDE2A, PFKFB3, PGBD5, PGGHG, PIK3R1, PLAC8, PLAUR, PLIN2, PMEPA1, PPP1R16B, PRKCQ, PROM1, PSPC1, PTCH1, PTPRCAP, PTPRO, RBKS, RBP4, RET, RGS1, RHOBTB3, RTN2, SCG2, SCGB2A1,
SCGB2A2, SCNN1A, SEPTIN6, SERPINA1, SFRP1, SH2D1A, SHB, SHC1, SLC12A2, SLC26A2, SLC2A3, SLC7A8, SMYD3, SPOCK1, SPRED2, ST18, STOM, TBC1D8, TCIM, TGFB1, TGFBI, TIA1, TIMP3, TM9SF3, TNC,
TPM1, TRD, TRPS1, TSPAN4, TUBB2B, VCAN, VEGFA, WNT5A, XCL1, ZMYM2

Down-regulated or lower (158):
NT5DC2, FGG, PTK6, COXFA4L2, COL15A1, PON2, DDX3X, GSTM3, EZR, ITPR1, PLA2G2A, STEAP1, DUSP11, CRP, F2RL1, AQP1, IGSF3, KRT19, FRY, CYB5A, CDC42, IGF2BP3, TFF1, CELF2, TAB2,
QSOX1, CHPT1, OSER1, MBNL2, MAPK13, FBXL5, TACSTD2, IL4R, B4GALT1, ACAT2, SFTPA2, CAB39, SUPV3L1, ARHGEF9, SDC4, SCGB1A1, ITGA8, ADGRG6, PEG3, PGC, UPK1A, MAP3K5, OAT, BDH1, CSF2RB,
POLG2, CTNNB1, FCGR3B, AHNAK, CLDN7, TRAK1, AEBP1, KLF6, TTYH1, MARCHF8, RGS5, SRGN, IFI27, AZGP1, HOPX, SLC6A8, SPINT2, IFT57, IFI6, ALDH3B2, ACSM3, VDAC1, HLA-DQA1, TSEN34, ALCAM,
TPD52L2, DSG2, KRT5, FEZ1, PRNP, CALML5, TCEAL2, NCK1, PON3, DAP, MBOAT7, EMG1, MSMB, PELI1, PLCL2, CST6, LAPTM4B, DHRS7, RPL27A, HTATIP2, GJA1, YBX3, AR, TCP1, TJP1,
RPL38, DDX60, HSPA4L, IFNGR1, HEBP2, RFX5, KLF4, PAWR, FHL2, GULP1, STK39, SLC27A3, FOXC1, LBP, DNMBP, RNF128, ISG15, LDOC1, BAD, MAP7, NDRG2, MARCHF3, PSAT1, IDH1, APLP2,
HSPA6, ABHD3, EGFL6, NOTCH2, SFTPB, CWH43, BACE2, AP3S1, S100P, MAOA, NPL, APBB2, DHRS2, NTRK2, PECAM1, RARRES1, SPINK1, NKX3-1, CTSE, AKAP8, ABLIM1, EHF, RTN3, CD47, IL1R2,
ALDOC, IRX5, LZTFL1, PLXNC1, SLC39A6, HS3ST1, ELF5, UBQLN2

Gene set: PDGFBB-MDAMB231
